Cell-essential genes in T3M-4
Homo sapiens, BioGRID ORCS

To identify gene hits at an FDR < 0.05, ORCS estimated FDRs for the CERES Avana dataset using customized gold-standard positive and negative sets of genes. The custom positive set included genes essential in at least 90% of cell lines in both the CERES Avana dataset (PMID:29083409) and the 10 lines included in Bertomeu et al. (PMID:29038160). The custom negative set included genes essential in zero cell lines from one of the two datasets and in <=10% of the other dataset.

Cells: T3M-4 (Pancreatic Adenocarcinoma Cell Line)
Setup: Timecourse, 21 Days
Phenotype: cell proliferation
Library: Avana (CRISPRn, knockout, Cas9)
Format: Pool, negative selection
Genes scored: 17670
Analysis: CERES
Hit criterion: Score.2 (FDR) < 0.05
Study: Meyers RM (2017), PMID 29083409

Hits (1795):
BUB3 POLR1C CHAF1B FARSB RPL12 MYC EIF2S1 EEF2 TXNL4A CDCA8 POLR2L PELP1 DDX49 AIRIM TBC1D3C PUF60 HAUS1 RPL4 SNRNP200 PHF5A PAFAH1B1 WEE1 RPS20 RPL18 RACK1
PSMB3 WDR82 RAN SF3A1 SPC24 PSMA6 PSMB6 DBR1 SBDS NCAPG POLR2J EIF4A1 NIP7 SARS1 YRDC PSMD7 CDC45 SMU1 SNRPA1 NUP93 RPS9 RPL10A ATP6V1B2 CENPW PSMA3
RRM2 SS18L2 RPL37 SNRPD1 POLR3H COPB1 CPSF4 XAB2 RPL23 PSMD4 PPP1R2 KPNB1 ATP1A1 YARS1 SRSF2 PRELID1 PSMA1 BIRC5 CCT3 MCM5 SAE1 TINF2 CDC27 PPWD1 KIF11
TRAPPC1 ATP6V1G1 GEMIN5 CTCF RNPC3 GINS1 LUC7L3 POLR2I GINS2 KIF18A CDC23 FAU RPL27 GUK1 PCNA CDC123 UTP4 PCBP2 NEDD1 HNRNPK RPL24 NCBP2 PSMB4 DYNLRB1 COPS6
SNAPC2 RPS29 MTBP CDK1 GPN1 MTREX BUD31 DONSON DHX33 EXOSC3 MED11 MASTL MAK16 THAP1 DHX37 PRPF8 PSMB5 H3C15 DDB1 TRRAP SF1 PSMA7 MDN1 PDRG1 NSF
SNAPC1 POLR2A WDR75 XRCC6 ESPL1 CDC5L TUBB POLR3B DTL CDC16 RNGTT WDR43 NARS1 DDX56 PRPF19 RFC2 LRR1 PSMD14 ZPR1 ERH WDR12 ELOB CDK7 AURKB LTO1
DDX41 PGAM1 UBTF SRSF7 POLR2D TAF6 TUBGCP2 SNRPF PFDN2 CCT4 LSM2 RRM1 SNW1 RBM25 RUVBL1 COPA PRPF31 CIAO1 ETF1 RPS6 NEDD8 LYRM4 ARL2 CHMP5 NUF2
TBC1D3H NOL6 HNRNPC VPS25 CHMP6 YJU2 COPG1 OSGEP WDR18 TSR1 ATP6V0C SUPT6H RPS11 GTF3A RACGAP1 PCBP1 ELP5 SAP18 MCM2 ANAPC11 SRBD1 POLE2 XPO1 ESF1 TRMT112
POLR2E RPS16 ISCU DNAJC17 VARS1 NUDT21 RPP21 UBE2M PWP2 RPA1 NOL10 RPL32 PSMD6 DYNC1H1 PRC1 RPAIN POP5 INTS11 CHERP UTP20 PMPCA COPB2 NOC3L CTDP1 ATP6V0B
RPL9 DAD1 VHL SNRPD2 ALG2 SOD1 DHX8 CENATAC SRSF3 GSPT1 UBE2N SF3A2 PRPF38A INTS3 CKAP5 POLR3A PMPCB PLK1 POLR1B CNOT3 TCP1 SLC39A7 CHAF1A SDE2 URB1
SF3B5 TRNT1 SNRNP35 POLR1A MIS18A MED30 ANKLE2 RBM22 HAUS5 GPN2 PPA1 SUPT5H SYS1 NUP43 MMS22L RFC3 CRNKL1 HARS1 NOP58 DDX55 DPAGT1 PRMT5 SF3B1 ARMC7 DHPS
QARS1 SMC2 BUB1B PSMA5 POLR2B EIF5 PFDN1 CLNS1A UPF1 U2AF2 RABGGTA TBCB POLR3K RPS8 TAMM41 SCAP RCC1 ATP6V1A PPP2CA RPS13 TAF1C COPE WNK1 EIF2B2 SNRPB
CAPZB EPRS1 PSMD3 RSL24D1 TXN KARS1 SMG1 FBL DTYMK ZMAT2 FEN1 GPN3 NFS1 GET3 CCT2 MED8 MCM7 UTP15 EIF3G SFPQ SPOUT1 ELP6 RPL17 RPP40 BRF2
SNRNP27 DHX15 RPL11 CDK9 UBL5 EIF3A EEF1G SF3B3 LONP1 PSMA4 PSMB2 SNRNP25 SMARCB1 SRP54 CRCP PRIM1 TANGO6 SPC25 CDC20 CLP1 NIFK RUVBL2 VCP MTPAP IARS1
RPS27A SMC4 RPL8 CDCA5 SHQ1 CPSF1 BYSL WDR7 NELFB USP36 WARS1 ARIH1 GTF2A2 DDX10 WDR5 BUD23 EIF3CL TICRR RPS24 RPP30 RPL31 AFG2B RPL19 TARS1 YKT6
SEH1L RNMT STRAP SAP30BP NOP56 U2AF1 WBP11 RPL14 HSPD1 EXOSC5 NAA20 DNM2 ECD RPL36 EXOSC6 SNAPC3 RPL13 RPL27A TONSL PPP4C PRPF4 NOP2 TOP3A PFDN6 RPS25
ZNHIT2 PAK1IP1 EXOSC8 RPS12 CIAO3 CLTC COPS3 PSMD1 RABGGTB FIS1 INTS9 THOC7 CDC6 DUT EIF3B RPAP1 INTS5 PDCD11 IARS2 RPS15A TPX2 SNRPD3 DYNC1I2 CPSF2 ALG11
PRPF38B ELAC2 TNPO3 RFT1 FCF1 UBA2 LSM8 ELP3 PPP1R7 CWC22 GTF2E1 MAD2L2 RPS17 NAA15 NHP2 TLN1 RRP12 RPL26 AARS1 TRAPPC4 GINS4 SSRP1 PSMG4 PSMA2 GTPBP4
CDAN1 NUP88 SGO1 ACTR1A HSPE1 EIF4A3 SBNO1 RNF4 SF3B4 RPL7A NAA50 DDX54 MAT2A RAE1 WDR77 PMF1 RPLP2 MARS1 UPF2 RMP64 NOC4L DARS1 RPS28 ALDOA SNRPE
DDX18 RAD21 CFL1 CPSF6 POLR3F RPL7 PDCD2 SRP14 TRIAP1 NOP16 NUP85 SEC61A1 HNRNPU NRDE2 SUGP1 SUPV3L1 TMED7 MVK WDR1 TERF2 RPL5 RPL15 PSMG2 ANAPC4 ACTR6
IMP4 ANAPC1 TAF8 POLR2C SMN2 PPP1R11 MIS18BP1 KIF23 GGPS1 CFAP298 TUBG1 PLA2G10 THOC1 SSU72 RPL35 EIF2B3 HEATR1 HNRNPM RPS3 CHCHD4 PSMD13 DHDDS CDC7 UBE2I RPL37A
PSMC2 CINP RBBP5 WDHD1 FMC1-LUC7L2 NMD3 ACTL6A NAT10 ORC6 LSM4 HAUS3 DICER1 CDC37 TOP2A RPA2 GEMIN4 IPO11 METTL16 RPS19 NFYC MRPL21 FOXD4 DNAAF10 NRF1 DDX24
SMG6 RBM28 KANSL3 TOMM40 ZNF830 NUTF2 VMA22 BRD4 DDX47 PABPN1 MRPL33 H2BC11 ATP2A2 XRN2 TBCA DDX42 MED4 POLA2 RSL1D1 MCM4 UQCRH FBXO5 CCNA2 ARCN1 HINFP
NELFA SMC3 AFG3L2 NUP133 SUPT16H YPEL5 RGPD6 SEC13 FNTB KIN RIC1 RPLP0 SASS6 TIMELESS EXOSC4 EXOSC2 VPS41 CCT8 ACTR10 STX18 POLD1 CHORDC1 NRBP1 RPL3 CCNH
NDC80 PTPA TOMM22 BOP1 ECT2 CNOT1 ILF3 SRSF10 SLU7 CHD4 PPAN DPH3 PSMC3 CUL1 COG3 SNUPN YARS2 TAF5 RAB6A THOC5 ANKRD20A2P EWSR1 TRAPPC8 CHEK1 POLE
KRI1 COPS5 DCTN6 GNB1L HDAC3 POLD3 TICAM2 BRF1 SNAPC5 ALG1 RPN1 NDUFAB1 NXF1 SNF8 GEMIN6 CACTIN EIF6 EIF3I TTC27 PRPF6 CCNK BANP ZC3H8 SENP6 NDE1
PPIL4 PPRC1 COPS8 NUS1 SACM1L URI1 ZBTB11 PPP1R8 TPR RPP14 MMS19 SNRPG ZNF492 DMAP1 PABPC1 MFAP1 CEBPZ ATP6V1F GET1 NCBP1 BCAR1 SMG5 DOHH CSNK2B RBM8A
IMP3 NOP10 ZMAT5 AKIRIN2 LSM7 KRR1 REV3L PRELID3B PRMT1 PPP1R15B NUP62 SNRNP70 NOL9 TUBA1C PGD HAUS4 POLR2K CENPA HJURP PNPT1 RBBP4 CCDC174 SNAP23 UBR4 RPS2
SKA3 UFD1 PCF11 NMT1 RPS14 PI4KA MRPS21 PRPF3 EIF1AD SEPSECS CNOT9 INTS6 RBM14 BORA RNPS1 DDX27 METAP1 EIF3E ITGB1 OIP5 KTI12 NUCLEOLIN U2SURP TPT1 RPS23
ZNF574 TSC22D2 ISY1 ALG1L1P HSPA9 CEP43 MTOR NUP205 PPP6C EIF2B1 NUDC PIK3C3 ROMO1 DCTN5 TIMM10 SETD2 EBNA1BP2 PDAP1 ELP1 PRPF40A PPIL2 MCM3AP RBM48 METTL14 GNL2
CRKL COPS4 TBCC PSMB7 CIAO2B AQP7 SART1 CHMP7 GAPDH TRMT5 RRP15 ST20-MTHFS CMTR1 SRP9 MRPL39 SRP19 MED6 UBA3 RIOK1 MNAT1 DDOST AFG2A EFL1 PSMC5 PHB1
SRSF11 NSMCE3 RBBP8 CENPK PAXBP1 ELL FARSA IK EMC3 TRAPPC5 EIF4E ABCE1 PPP2R1A CSE1L SCFD1 TSEN2 SEM1 RPL18A PFN1 SPCS2 HMGCS1 TTI2 SRSF1 SUGT1 HSPA5
EEF1A1 ZNG1B RPL38 PPP1R10 RBM17 SNU13 RPS3A INCENP GRWD1 HYOU1 AHCTF1 PAM16 SAP130 TACC3 GMPPB TRAPPC3 NLE1 NOP14 MVD CSTF1 GTF2B UBAP1 TRAPPC11 LSM6 PPP1R12A
BMS1 TOPBP1 POP1 PHAX EXOSC10 LSM3 RBM39 POLR1H ADAT2 GTF2A1 LSG1 KIF20A ZNF207 TMA16 VARS2 SNRPC YAE1 TAF7 SF3A3 MBTPS1 GPS1 LTV1 LETM1 RCL1 CSTF3
LARS1 NCAPG2 ANAPC2 AURKA GNL3 SFSWAP GTF2H4 PLK4 ENO1 NSA2 TEX10 NUP153 SON GTF2E2 CEP131 UBR5 RAD51 RPAP2 CENPT SEC61G DHX16 POLR2F TP63 XRCC3 SF3B2
TARDBP RRS1 CDIPT CENPN HARS2 TTI1 TMEM258 MED17 UBE2L3 YY1 PC HNRNPH1 POLR2G GRPEL1 ACTR2 NACA CCND1 CFLAR RPA3 CDC73 RTRAF POLR1F GBF1 GTF3C6 MRPL43
RTCB DSN1 BANF1 EP400 DOLPP1 SRSF6 MARS2 APC MED24 POLR2H CCT6A PSMD2 CDT1 NCAPH2 PKMYT1 SMARCE1 TBL3 SGF29 NVL RANGAP1 ARHGEF7 EFTUD2 ELOVL1 GARS1 DBF4
CTNNBL1 PNO1 AK6 MED9 H2BC13 CMPK1 ATP6V1D VPS18 TIMM13 RPS15 MRPS34 WDR26 TAF1A GTF3C4 TUT1 COPZ1 NAE1 TELO2 MYBBP1A AQR GPX4 ISCA2 ZFC3H1 RPL6 ATP6V1H
CCNB1 CEP192 SLC7A6OS JUNB POLR3E NOPCHAP1 MED19 ZNF407 VPS16 NOB1 CXXC1 DDX23 ORC4 SEC16A MRGBP DDX6 RPF2 MCM3 CHMP2A RPE VPS51 CYCS TIPIN ALG14 VPS13D
PYROXD1 FIP1L1 PSMB1 CARS1 DCTN3 HAUS6 ING3 INTS4 KRABD5 DPH1 MPHOSPH10 TUBGCP4 ZBTB35 RTTN ZNHIT6 PKM TTK NCAPD2 EIF5A COG2 PELO NOL8 PGS1 MRPL57 NSMCE1
WDR3 PSMG3 ATP5F1E POLR3D RPS21 NOTCH2NLA EIF2B4 NHLRC2 UBE2D3 ABCF1 IPO7 MRPL4 URM1 NDOR1 POLR3C KCMF1 KAT8 PTPMT1 INTS1 KAT5 PTPN23 VPS33A TAF2 NASP ACIN1
CLSPN RPL23A EIF4G2 MRPL34 FARS2 KLC2 TUBGCP3 RBBP6 VEZT NCAPH TTC4 RNF14 NOM1 NPLOC4 C19orf53 MYBL2 TNNT2 DDX51 USE1 ZBTB7A UBE2H DDX59 ERCC2 FAM25G RGP1
JAZF1 RANBP2 EEF1B2 AAMP BCLAF1 PRKRA DDX21 KDM2A DNAJA3 SYF2 ACTR8 ERCC3 RTF2 CPSF3 NBAS GFER MCM6 ANAPC5 PLRG1 SNRNP48 SRRT ZC3H18 TIMM44 NAPA PTBP1
PSMD11 EIF3M TIPRL UTP3 RPS18 POU5F1B USP5 RIOK2 YJU2B H2BC4 PSMC6 RPTOR TPI1 GOSR2 TSPYL5 NPAT HAMP IPO9 PFDN4 SART3 MARK2 SLBP HMGCR WDR55 RPL7L1
RFC5 PFDN5 COASY PHB2 METTL3 OR4F4 BUB1 IMPDH2 RAD51D GAK GMPS SRFBP1 PMVK ESS2 SNAPC4 SRRM1 ARID1A ATP5MF FAM32A EIF3D INTS8 PES1 NFYB EEF2KMT CFD
OSTC MED22 TARS2 CCDC86 PPP1CB SPDL1 MOG CUL2 H2AC20 NUBP1 RPL17-C18orf32 MEPCE EMC1 TOMM20 HAUS8 EIF3H CDC40 SKP2 H2BC14 NUBP2 CIAPIN1 RBAK-RBAKDN ATP6V1C1 MRPS5 PIK3CA
RRP7A MRPL53 NXT1 UBC EDC4 HGS CTU2 DNAJC8 SINHCAF RPAP3 RPS27 KRTAP5-7 CCDC59 BRIX1 GTF3C5 RBM19 CHCHD1 MRPL18 LCE1C NCAPD3 SCD TMED2 RUMY2 EPC2 VPS35
UTP11 ELOC WDR24 SMNDC1 MOCS3 PAF1 MYH9 RCC1L MRPL55 TIMCC RPN2 RBMXL1 PSMD12 CNIH4 ATP6V1E1 SNIP1 ELP2 CHMP4B NUP214 TIPARP VMA12 PCID2 MRPL35 CCAR1 ZNF638
RPS7 NFRKB NDUFA9 GCN1 HLA-C NPM1 WDR74 UROD PRAMEF17 EXOSC7 NSMCE2 UFM1 PSTK TBL1XR1 HIRA SKA1 EIF2AK4 SDHD ASF1B ABHD17A RBM42 CSNK1A1 TFIP11 TTC1 PPP4R2
MRPL10 MRPL41 TPRKB EPC1 CHD8 DCTN2 GLE1 ARF4 TP53RK INTS7 SUPT4H1 ZNF676 TRAIP ENSA CCT5 TAF1B RNF40 SMC6 DHRS7B MED26 PDCD5 YEATS4 ATP5F1A POLR1E WTAP
DR1 WDR70 KLF5 NDUFA11 WDR46 USP8 DPH6 TAF10 DCTN1 MED1 STX5 NUP54 MRTO4 KXD1 SDHAF2 ARID3C TOP1 MRPL12 TEF SRPRA GGTLC2 BDP1 MRPS16 SLC7A5 TTC7A
MRPL49 DDX11 OTOP1 ATR PIK3R4 PNKP CTU1 NKAPD1 UTP23 UQCRFS1 KMT2D MAGOH ANAPC13 CHMP1A PPP1CA SNRNP40 TUBGCP6 RPSA VIRMA POLD2 USP37 CBX1 RAX2 GOLGA8K GALP
H3C13 INO80 TOE1 DCTN4 NOC2L SYMPK CSH2 RPS5 KRAS USP7 TBCE STRIP1 DENR NDUFS5 CRIPTO SPCS3 STON1-GTF2A1L SUMO2 INS NDUFS8 ZNF236 AP2M1 UTP18 TSEN54 RPL30
COPS2 IFITM3 KRTAP4-2 TUBGCP5 ZNF559 TFAM TBCD ANAPC15 XRCC2 EIF3F PA2G4 EDAR ACTB ZNF816-ZNF321P H2BC6 DDX19A SRP68 USP19 RFC4 ELOA3BP VRK1 PARN GTF2F2 ZWINT ARGFX
NUP155 PREB GINS3 HSPA14 DPY30 COG4 GMNN DIS3 POTEG SETD1A GTF2H1 CAP1 BSCL2 NUDT4 NUP98 PYM1 TSEN34 MYL9 FTSJ3 OR1D2 LIMS1 TMX2 PPP2R3C SKP1 PPIE
UFL1 EMC7 TADA3 TEKT2 ICE1 GFM1 AATF PDCD7 KEAP1 RPF1 CNOT2 THG1L PPA2 FBXW11 DROSHA CTR9 KCNK4 PABIR1 LST1 ATP5F1B NPEPPS ATP5F1D MIS12 VAC14 LINC03124
LRPPRC PSMC1 EEFSEC ILF2 EXOC4 PRRC2A ARFRP1 TFB2M USPL1 ADSL HSF1 RAD17 KANSL2 URB2 NDUFB4 MAD2L1 ZRANB2 CYFIP1 PPY MRPL54 ATF4 CDK2 MRPS35 KIF14 CMIP
MRPL27 MLST8 ASPSCR1 THOC3 EXOSC1 DDX20 PPARGC1B MZT1 TSG101 DNM1L TXNL4B EFR3A BET1 IPO13 RBSN PPM1E TCOF1 IFT70A YEATS2 RPLP1 HYPK MED7 CDK11A PDPK1 POP7
MED20 EARS2 CFAP20 EXOC5 PSMD8 MXRA7 SLC39A10 CDC42 FOXD4L6 ELOF1 PRKRIP1 SMC5 PPIA TSC1 H2AC4 STIL NUMA1 EIF3L ATP5ME PHF12 RICTOR PSMG1 KMT2B SLX9 OR2T33
DHX36 ANKRD54 BRCA2 GTF3C1 HAPSTR1 NOP9 CNN2 ZNG1E TUBA1B ZNF442 AP2S1 DRG1 PIGB XPO5 XRCC5 RRN3 RRP1 BRD2 GSTT2B HSPE1-MOB4 MRPL14 ACTR3 CCT7 WDR59 NAPG
RPL41 EIF3K NDUFA8 CENPE DNAJB6 FRG2 ZSCAN20 PRCC STIMATE-MUSTN1 SERBP1 KLHL11 DHX9 SLC4A7 GTF2H2C H2AC12 KRT6A NAA35 C9orf78 IFITM2 GOLGA6A ZNF254 CCNC TRMT6 ZNF468 TXNRD1
MRPS6 H2AX CRLS1 RPL29 SRCAP EIF1 FAM133B NIPAL2 DPH2 NUDCD3 TBC1D22B CHST6 GEMIN7 ZNG1C POT1 COXFA4 OR5K2 ANLN MRPL13 DOLK DRAP1 DET1 TRA2B RPL34 ZNHIT3
SIN3A NR2C2AP LCMT1 MRPL22 ADAT3 NPIPA1 BCAS2 CEP68 PRORP UBE2C POLRMT MRPS24 TOMM6 NELFE BUD13 MRPL19 ERBB2 FAM86B1 BCL2L1 MCMBP BTBD6 CAND1 SUCO OR1E2 PRKACG
729574 MED28 OR7A17 AHCY ADNP JOSD1 RPIA USP39 PRPF18 DNAJA1 MRPL15 GABPA GAR1 MAX HCRTR1 SRPRB PRP4K RASSF5 PCDHGA7 HOXC6 NDUFS1 MRPS26 WAPL HNRNPCL1 ISG20L2
GJD4 C1QTNF4 RINT1 CSDE1 SPATA31A6 SAMM50 MRPS7 NAF1 MCM10 SDC1 ANKRD36 WDR88 DGCR8 FBLIM1 ZC3H13 MAP1LC3B HECTD1 ZFP69B YBX1 CDC26 HAUS2 MGAT1 MRPS23 MTRNR2L8 RAB4A
GNG2 UBA5 CTPS1 KDM8 SARS2 NCOA5 ACSL3 NOLC1 NDUFAF7 MRPL44 EXOSC9 UPK3BL1 PTTG1 TGS1 DDX52 EIF4B LPA COX5B HSCB SAMD4A CDRT15P3 COG1 RRAGA PALM UBXN4
PRPF39 EXT1 RNF20 CFDP1 CTC1 NOL11 SMTN SDAD1 KRT10 DDX39B TEAD4 PRAMEF5 TRIP6 RMI1 ERVW-1 KNL1 MRPL28 NEMF ACOT12 PCNX3 TMED5 FAF2 NDC1 DCLRE1B ZNF469
EIF2S2 ACTR5 MRPL2 VCPIP1 PRSS50 PRAC1 WDR25 ALYREF ORC5 GTF3C2 SETX LAMTOR1 HOXC10 KMT2A TFDP1 MRPL36 LSM11 GON4L FDXR PSMC4 LRRC37A3 MRPL16 TADA2B RAC1 DNAJC2
ZNF317 SEC63 MRPS12 H3-3A MEAF6 DHFR MRPS28 SLC1A5 LAMTOR4 GTF2F1 DPPA2 PPIL1 ZCCHC9 ACO2 RPL36AL ZNF687 ZC3H3 SOD2 TAF1D DDX46 HSD17B4 MAEA VPS37A DDX5 FOXD3
POP4 TMEM184A CENPH DLG5 NAA40 TMEM127 SF3B6 ZCRB1 VPS45 ABHD11 NFKBIE NUP58 SPDYE2 TKT KLHDC4 RAD51C UTP25 HMGN2 BNIP1 AGAP6 FOXM1 CWF19L2 LAMTOR3 HOXD13 POLG2
ZFP36L2 ARHGAP9 ASPM CMKLR1 PIP5K1C MRPL45 PRODH DPPA3 MT2A H3-5 UBQLN4 WDR4 ATRIP AURKAIP1 C1D USHBP1 PIGX GPR179 TMEM132A NBPF3 MYB GJA3 IMPDH1 MST1 FUT2
VMP1 NUP35 CPAP FLII HNRNPR LSM14A DRD5 TBC1D28 EMC4 C1orf74 RFC1 PPP1R14B HNRNPUL2 SETDB1 ARHGAP27 SSBP1 METAP2 PSAT1 RPS19BP1 ZFP36L1
